Organism: Homo sapiens
Source: Harmonizome dataset Carcinogenome Chemical Perturbation Carcinogenicity Signatures
Set type: small molecule perturbation
Association: gene-small molecule perturbation associations by differential expression of gene following small molecule perturbation
Measurement: gene expression by L1000 assay

Increased expression (22):
CBR3, HERC6, E2F2, CXCL2, CYCS, MAP7, TEX10, RRS1, STIMATE, UBQLN2, IFIT1, TIMM17B, VGLL4, TREM1, RSAD2, AMDHD2, AXIN1, NFIL3, IFI6, NUDT9, ANO1, GPER1

Decreased expression (16):
CCNB2 TRIB3 MAPK13 TARBP1 MTA1 IARS2 MAP4K4 NGRN HSPB1 TXNDC9 CSK MYL9 CHMP4B REEP5 EIF5 NT5DC2

Gene list: CRCGN014_HEPG2_3H:O18
2-methyl-2-[4-(1,2,3,4-tetrahydro-1-naphthalenyl)phenoxy]propanoic acid 21.26 um perturbation at 3 h in HEPG2 (Carcinogenome)
